Organism: Homo sapiens
Source: Harmonizome dataset Carcinogenome Chemical Perturbation Carcinogenicity Signatures
Set type: small molecule perturbation
Association: gene-small molecule perturbation associations by differential expression of gene following small molecule perturbation
Measurement: gene expression by L1000 assay

Increased expression (31):
- STIMATE (STIM activating enhancer)
- CXCL2 (C-X-C motif chemokine ligand 2)
- CARMIL1 (capping protein regulator and myosin 1 linker 1)
- SQOR (sulfide quinone oxidoreductase)
- LCN2 (lipocalin 2)
- CIAO3 (cytosolic iron-sulfur assembly component 3)
- E2F2 (E2F transcription factor 2)
- PRR15L (proline rich 15 like)
- NOSIP (nitric oxide synthase interacting protein)
- DIPK1A (divergent protein kinase domain 1A)
- MLLT11 (MLLT11 transcription factor 7 cofactor)
- MSRA (methionine sulfoxide reductase A)
- HOXA10 (homeobox A10)
- GPER1 (G protein-coupled estrogen receptor 1)
- RPA3 (replication protein A3)
- HLA-DMA (major histocompatibility complex, class II, DM alpha)
- IKBKE (inhibitor of nuclear factor kappa B kinase subunit epsilon)
- ZNF589 (zinc finger protein 589)
- CCL2 (C-C motif chemokine ligand 2)
- GRWD1 (glutamate rich WD repeat containing 1)
- LPAR2 (lysophosphatidic acid receptor 2)
- MNMIP1 (manchette microtubule inner protein 1)
- CXCL8 (C-X-C motif chemokine ligand 8)
- EGF (epidermal growth factor)
- MCUR1 (mitochondrial calcium uniporter regulator 1)
- CXCL3 (C-X-C motif chemokine ligand 3)
- STAG3 (STAG3 cohesin complex component)
- VASH2 (vasohibin 2)
- EPHA3 (EPH receptor A3)
- EVL (Enah/Vasp-like)
- SKIC8 (SKI8 subunit of superkiller complex)

Decreased expression (22):
- TLR4 (toll like receptor 4)
- SLC7A5 (solute carrier family 7 member 5)
- ELAC2 (elaC ribonuclease Z 2)
- DNAJA3 (DnaJ heat shock protein family (Hsp40) member A3)
- COG2 (component of oligomeric golgi complex 2)
- CDC20 (cell division cycle 20)
- ADI1 (acireductone dioxygenase 1)
- HERPUD1 (homocysteine inducible ER protein with ubiquitin like domain 1)
- DNM1L (dynamin 1L)
- ZNF586 (zinc finger protein 586)
- FAIM (Fas apoptotic inhibitory molecule)
- YME1L1 (YME1 like 1 ATPase)
- FHL2 (four and a half LIM domains 2)
- PLA2G15 (phospholipase A2 group XV)
- FBXL12 (F-box and leucine rich repeat protein 12)
- TLE1 (TLE family member 1, transcriptional corepressor)
- DCK (deoxycytidine kinase)
- WAC (WW domain containing adaptor with coiled-coil)
- TRAPPC6A (trafficking protein particle complex subunit 6A)
- PRPF4 (pre-mRNA splicing tri-snRNP complex factor PRPF4)
- RGPD2 (RANBP2 like and GRIP domain containing 2)
- YTHDC1 (YTH N6-methyladenosine RNA binding protein C1)

Gene list: CRCGN010_HEPG2_24H:I04
(4-chloro-2-methylphenoxy)acetic acid 2.72 um perturbation at 24 h in HEPG2 (Carcinogenome)
